Organism: Homo sapiens
Source: Enrichr library LINCS L1000 Chem Pert
Set type: genes differentially expressed after treatment with a drug or compound
Resource: https://clue.io/

Up-regulated or higher (42):
SLC26A2, ISG15, NPTX2, SYNGR3, MDFIC, WIF1, OLFM1, HOXC6, SGCE, INA, BBLN, HMOX1, ZSCAN18, VCAM1, COL9A3, BEX1, GPX3, SEC23A, PSENEN, SDC2, ZNF274, IFT57, ERAP2, SERPINE2, KCNMA1,
PLBD1, SNAP25, CA12, NPR3, SPAG16, TUSC3, COMP, PLCB4, TFPI2, NEFH, BICC1, NTS, RBPMS, FGFR4, HAPLN1, SLC1A4, ALCAM

Down-regulated or lower (93):
- IER5 (immediate early response 5)
- KRT5 (keratin 5)
- CEBPD (CCAAT enhancer binding protein delta)
- JADE2 (jade family PHD finger 2)
- SPRY2 (sprouty RTK signaling antagonist 2)
- GNAS (GNAS complex locus)
- KLK11 (kallikrein related peptidase 11)
- KYNU (kynureninase)
- PHLDA1 (pleckstrin homology like domain family A member 1)
- COL3A1 (collagen type III alpha 1 chain)
- MED17 (mediator complex subunit 17)
- WT1 (WT1 transcription factor)
- PIK3R1 (phosphoinositide-3-kinase regulatory subunit 1)
- CDKN1A (cyclin dependent kinase inhibitor 1A)
- TLE1 (TLE family member 1, transcriptional corepressor)
- AQP3 (aquaporin 3 (Gill blood group))
- PDP1 (pyruvate dehydrogenase phosphatase catalytic subunit 1)
- SESN1 (sestrin 1)
- CHST2 (carbohydrate sulfotransferase 2)
- TFAP2A (transcription factor AP-2 alpha)
- DST (dystonin)
- DDX28 (DEAD-box helicase 28)
- INAVA (innate immunity activator)
- CEBPB (CCAAT enhancer binding protein beta)
- GALNT6 (polypeptide N-acetylgalactosaminyltransferase 6)
- GADD45A (growth arrest and DNA damage inducible alpha)
- SCGB2A1 (secretoglobin family 2A member 1)
- SPRY1 (sprouty RTK signaling antagonist 1)
- SPRED2 (sprouty related EVH1 domain containing 2)
- CDC42EP4 (CDC42 effector protein 4)
- TACSTD2 (tumor associated calcium signal transducer 2)
- DUSP6 (dual specificity phosphatase 6)
- PLAGL2 (PLAG1 like zinc finger 2)
- KRT6B (keratin 6B)
- VEGFA (vascular endothelial growth factor A)
- MCL1 (MCL1 apoptosis regulator, BCL2 family member)
- MYC (MYC proto-oncogene, bHLH transcription factor)
- HSPA1A (heat shock protein family A (Hsp70) member 1A)
- SLC38A2 (solute carrier family 38 member 2)
- FASTKD5 (FASTK mitochondrial RNA regulator 5)
- ZFP36L2 (ZFP36 like 2 zinc finger CCCH-type)
- NET1 (neuroepithelial cell transforming 1)
- RNF139 (ring finger protein 139)
- FOSL1 (FOS like 1, AP-1 transcription factor subunit)
- GCH1 (GTP cyclohydrolase 1)
- DYRK2 (dual specificity tyrosine phosphorylation regulated kinase 2)
- DENND1B (DENN domain containing 1B)
- SCGB2A2 (secretoglobin family 2A member 2)
- IER2 (immediate early response 2)
- HBEGF (heparin binding EGF like growth factor)
- DNAJB1 (DnaJ heat shock protein family (Hsp40) member B1)
- HOMER1 (homer scaffold protein 1)
- AURKA (aurora kinase A)
- KDM5B (lysine demethylase 5B)
- TIPARP (TCDD inducible poly(ADP-ribose) polymerase)
- MAFF (MAF bZIP transcription factor F)
- TP53BP2 (tumor protein p53 binding protein 2)
- SCGB1D2 (secretoglobin family 1D member 2)
- ADRB2 (adrenoceptor beta 2)
- ZFP36 (ZFP36 zinc finger CCCH-type)
- NFKBIA (NFKB inhibitor alpha)
- HOPX (HOP homeobox)
- DUSP4 (dual specificity phosphatase 4)
- ARL4C (ARF like GTPase 4C)
- HOXA5 (homeobox A5)
- SERPINB2 (serpin family B member 2)
- ZFP36L1 (ZFP36 like 1 zinc finger CCCH-type)
- CDCA4 (cell division cycle associated 4)
- PTX3 (pentraxin 3)
- CDKN1B (cyclin dependent kinase inhibitor 1B)
- LTF (lactotransferrin)
- DDIT4 (DNA damage inducible transcript 4)
- BCL6 (BCL6 transcription repressor)
- ETS2 (ETS proto-oncogene 2, transcription factor)
- CDK5R1 (cyclin dependent kinase 5 regulatory subunit 1)
- PDE4B (phosphodiesterase 4B)
- DUSP1 (dual specificity phosphatase 1)
- DUSP5 (dual specificity phosphatase 5)
- CCN1 (cellular communication network factor 1)
- NRIP1 (nuclear receptor interacting protein 1)
- ARAP2 (ArfGAP with RhoGAP domain, ankyrin repeat and PH domain 2)
- HES1 (hes family bHLH transcription factor 1)
- XBP1 (X-box binding protein 1)
- TARP (TCR gamma alternate reading frame protein)
- BTG2 (BTG anti-proliferation factor 2)
- TGIF1 (TGFB induced factor homeobox 1)
- NFIL3 (nuclear factor, interleukin 3 regulated)
- KRT14 (keratin 14)
- IRS2 (insulin receptor substrate 2)
- RGS2 (regulator of G protein signaling 2)
- F3 (coagulation factor III, tissue factor)
- EIF5 (eukaryotic translation initiation factor 5)
- FEM1B (fem-1 homolog B)

Set: LJP005 MCF10A 3H-WZ-3105-10
